Thymus Generates Γδ Lin28B-Dependent GSE128163 1
Homo sapiens, Enrichr library RNAseq Automatic GEO Signatures Human

Study: GSE128163
Set type: genes differentially expressed between conditions of a GEO RNA-seq study

Up-regulated or higher (250):
FZD3, FAM117B, ZNF331, PLEC, KDM7A, YPEL5, SELENON, IKZF5, PPP1R15A, HOXB3, TAPT1, TSPYL2, PLXNB1, AKT3, CIRBP, SPON2, RNF19A, HLA-B, CD96, EIF4A2, TRGV2, ZMAT1, RBM38, NR4A3, CHKB-CPT1B,
ELAPOR1, CDHR2, SLC25A36, ZNF793, NLRP1, AP000295.9, ABAT, HLA-DOA, RYK, FOS, CEMIP2, KCNQ3, TOX2, SSTR3, RIMBP3B, RBM5, LRRC2, GPRASP1, CAMK1D, IRF9, IFRD1, RTKN2, SLC25A45, SOX5, RINL,
CEP68, BTG1, CR2, SERTAD1, ZNF506, IL6ST, OGT, PIM2, ETV5, MVB12B, BAIAP3, HLA-C, CLK1, ARHGAP39, IFI44L, CHGB, HECA, JUNB, PER1, ABTB3, TRBV6-5, RNF39, PIK3IP1, SPINT2, YPEL2,
TLE4, JAML, KDM6B, ZBTB10, NFIL3, STAT5A, TMEM198B, TNFRSF14, SBDS, SIRPB3P, NTNG2, TIGIT, SCML4, IFI44, RGS1, MYLIP, JUN, CDHR1, STAT2, GTF2IRD2B, BEX2, LTBP4, ACACB, TOB1, SMIM24,
MCL1, SH3YL1, TNFRSF9, DISC1, ZNF831, MYO7A, KRT73, DNAJA4, SORL1, NPTX2, TSC22D3, PPM1H, HBP1, FCGBP, GOLGA6L9, FCHSD1, BICDL1, ZNF354B, RIMKLB, CCNL2, CDYL2, ULK2, TP53INP2, RUNX1, CREB3L3,
APBB1, SCARB2, TAMALIN, EGR3, BSDC1, ATOSA, GPCPD1, ZFP36, CPNE7, LY9, KLHL24, ATP9A, INTS6L, HLA-E, DOK2, NFKBIA, CYTIP, TMEM121, MX2, IRS2, NKD1, AP000769.1, ACSL1, FBXL20, ARHGAP32,
CLK4, ZNF528, ITPRIP, AOAH, SLC2A3, RP11-146B14.1, BBS2, ZDBF2, CSRNP1, TNFAIP3, KIAA0319L, NAMPT, IL11RA, RP11-705C15.2, STAT1, CTSO, RSRP1, MCC, NXF1, PLEKHA5, ACTN1, ZNF430, IGF2BP2, NPW, EPHX2,
BTN3A1, TCP11L2, SORBS3, MBD5, RGCC, RNF125, ZNF135, NAP1L3, DUSP10, GADD45B, ZNF154, CCDC85C, ATP1A3, JARID2, ABCA1, ZBED2, STAT5B, CTD-2262B20.1, BEST1, AFF2, NFKB2, DUSP2, CHMP7, ISYNA1, ZDHHC24,
TULP2, MME, CD84, FBXO32, PWWP2AP1, ABCG1, TRDV1, MAPK13, ZNF667, PTK2, LMBR1L, SKIL, PHF1, ATF7IP2, CCNL1, CACNA1I, MCF2L, SFI1, SKAP1, CPEB2, KLF4, ADAMTS7P1, SLC6A3, SDK2, KDM5B,
SLC4A8, HYKK, MAP7, JCAD, ECHDC2, IFT27, FOXO1, JMY, FRAT1, PLCXD2, FOSB, NR4A1, RGPD5, GNG4, PCMTD2, ABLIM1, VAMP2, POMC, SAMD8, MPP7, JAM3, YPEL3, ARC, TNIP3, NR4A2

Down-regulated or lower (250):
AARS1, AC013461.1, AC233755.1, ACAA2, ADA, ADAM19, ADAMTS1, ADGRG1, AEN, AKAP6, ANKRD33B, ARHGAP5, ARHGEF3, ARPP21, ATAD2, BAX, BCL2, BCL2L1, BCL2L11, BHLHE40, BMP2K, BRI3BP, CA6, CBX5, CCDC86,
CD79A, CD8A, CD8B, CD99, CDC6, CDCA2, CDK2AP2, CDKN2A, CDKN2B, CDT1, CENPE, CENPM, CEP70, CHI3L2, CHML, CIP2A, CISH, CIT, CLSPN, CLTA, COL25A1, CORO1C, CRIP1, CTNNAL1, CTTNBP2,
CXXC5, DBI, DDB2, DDX39A, DEFA8P, DEK, DENND10, DHCR24, DHCR7, DHFR, DISP3, DNAAF5, DNAJC9, DPP4, DPYSL2, DTX1, DYNC2I2, DYNLL1, E2F2, E2F7, EEA1, EGLN3, ENO1, EPHB1, ERCC6L,
ETS2, EXO1, FADS1, FADS2, FAM120A, FDFT1, FEN1, FHIT, FLNB, FZD1, GAB1, GAB2, GADD45GIP1, GALNT2, GCLM, GFI1, GNA15, GPD1L, GPR183, GUCY1A1, HASPIN, HIRIP3, HIVEP3, HJURP, HNRNPF,
HRH2, HS6ST1, IGF2BP1, IGF2R, IKBIP, IL32, IQGAP3, IRS1, JCHAIN, KAT2B, KATNAL1, KIF4A, KIFC1, LDLR, LIMS2, LMNB1, LMO4, LRR1, LRRCC1, LZTS1, MAGI3, MAL, MAN1A1, MAP1A, MAPKAPK3,
MBOAT2, MCM10, MCM2, MCM3, MCM4, MCM5, MCM6, MCM8, MDFIC, MGAT4A, MKI67, MTHFD1, MYBL1, MYBL2, MYC, MYO5C, MZB1, NEIL3, NET1, NOTCH1, NOTCH3, NRM, NUP62, OIP5, ORC1,
PA2G4, PAFAH2, PAQR4, PCGF5, PDE3B, PDGFRB, PHPT1, PIM1, PKP4, PLCB1, PLPP3, POLA2, POLD1, PRKCA, PRPF19, PRPS2, PSAP, PSMC3, PSTPIP2, PTGER2, PTP4A2, RAB11FIP1, RAB27A, RAD51, RAG1,
RAG2, RANBP1, RBBP8, RDH10, RNF144A, ROBO1, RP11-145E5.5, RP11-404O13.4, RP11-52B19.1, RRBP1, RRM1, S100A11, SACS, SCD, SCN2A, SCN9A, SEMA7A, SH3BP5, SH3KBP1, SHCBP1, SKA3, SLC29A1, SLC35F3, SLC38A5, SLC43A2,
SLC43A3, SLC4A4, SLCO3A1, SMC1A, SMC2, SOCS2, SORT1, SPAG5, SPART, SQLE, SREBF2, SRGAP2, SSRP1, STAT4, STN1, SUV39H2, SWAP70, SYK, SYNE2, SYNJ2, TFDP1, TFEC, TICRR, TIMELESS, TKT,
TLR7, TNFRSF10B, TNFSF10, TNFSF4, TOPBP1, TREML2, TTF2, TUBG1, TXNDC5, TYMS, UCK2, UGP2, UHRF1, UTP3, UXS1, VCAN, VIPR2, WDHD1, WDR18, WDR62, WDR76, XBP1, XPNPEP2, XPOT, ZNF367
